Organism: Homo sapiens
Source: Enrichr library LINCS L1000 Chem Pert Consensus Sigs
Set type: genes differentially expressed after treatment with a drug or compound
Resource: https://maayanlab.cloud/sigcom-lincs/#/Download

Up-regulated or higher (245):
ACBD3, ACTA1, ACTB, ACTC1, ADGRE5, ADM, AGR2, AK1, AKAP12, AKR1B1, AKR1B10, AKR1C2, ALCAM, ALDH1A1, ALDH1A2, ALDH1A3, ALDH2, ALDH3A1, ALDH3A2, ALDH3B1, AMOTL2, AMPD3, ANGPT1, ANO1, ANXA3,
AP2B1, AREG, ARHGAP22, ASNS, BAG2, BICC1, BIN1, CAPG, CAPNS1, CAV2, CCN5, CCNB1IP1, CD55, CDKN1C, CEMIP, CEP55, CFI, CHST15, CKM, CKMT2, CLIC3, CLIP4, COG5, COL14A1, COL4A3,
COL6A3, CPM, CRCT1, CRISP3, CRNN, CSRP3, CSTA, CTSB, CTSD, CXCL1, CXCL2, CXCL3, CXCL8, DDIT4, DES, DKK1, DLC1, DLD, DLK1, DPYD, DUSP1, DUSP5, ECM1, EFEMP1, EGFR,
EHD2, ENO2, ENPP2, EPHA2, EPHB2, EPHX1, EPS8, EREG, F3, FAM171A1, FBP1, FGFBP1, FN1, FOSL1, FUCA1, FXYD1, G0S2, G6PD, GLIPR1, GNAI1, GNAS, GPER1, GPRC5A, GPX3, GSDME,
HACD1, HIRA, HOPX, HSPB7, ID1, IDH2, IGFBP3, IGFBP5, IGFBP6, IGLL1, IL13RA2, IL18, IL1A, IL6ST, JUNB, KLHL41, KRT19, KRT6A, KYNU, LAMB1, LARP6, LCN2, LDB3, LIF, LIMCH1,
LOX, LPAR1, LRP10, LTBP1, LTBP2, MAL, MALL, MAOB, MAPK13, MB, ME1, MEIS2, MELK, MET, MGLL, MLH1, MLLT11, MPRIP, MPZL2, MSRB2, MUC5B, MYL1, MYL2, MYLK, MYOF,
NAV3, NFKBIA, NMU, NOTCH2, NPC1, NPR3, NRP1, NT5E, NXN, OGN, OSMR, P3H2, PALLD, PARD3, PDGFA, PDLIM4, PDLIM5, PEG10, PGD, PHLDA1, PHLDA2, PITX1, PKM, PLAU, PLBD1,
PLPP3, POLR2I, POPDC3, PPP1R3C, PRSS8, PTGIS, PTP4A1, RAB5IF, RAD23B, RAP1GDS1, RASA1, RBP1, RBPMS, RHOD, RIT1, RPS6KA2, RYR1, SCEL, SEMA3B, SEMA3C, SERPINB2, SERPINB3, SERPINE2, SERTAD2, SFRP4,
SH3TC1, SHTN1, SLC7A11, SLCO1B3, SLN, SLPI, SMC1A, SOAT1, SORT1, SPRR3, SQOR, STAM, STC1, STK39, SVIL, TACSTD2, TBC1D2, TCEA2, TFPI2, TGM2, TJP2, TM4SF1, TNC, TNNC1, TNNC2,
TNNI1, TNS3, TPD52L1, TPM4, TPPP3, TRAM1, TSKU, TTN, TXNRD1, UCHL1, VEGFC, VLDLR, WFDC2, WNT5A, WWTR1, YAP1, YME1L1, ZBED2, ZFP36, ZNF185

Down-regulated or lower (241):
AADAC, AMACR, APOD, APRT, AQP8, AQP9, ARG1, ARID4B, ATP1B2, ATP2B1, AZGP1, BCHE, BPHL, BRD8, BTG1, BTG3, C1QTNF3, CACNA1A, CCL8, CD36, CD79A, CD93, CD96, CDC42SE1, CDH17,
CELF3, CENPX, CES3, CHP2, CLCA1, CLEC11A, COL3A1, CPA3, CSPG5, CTSG, CXADR, CXCL13, CXCL14, CYP2C9, CYP3A5, CYTIP, DAXX, DCTPP1, DCUN1D1, DDX3Y, DHRS11, DLX2, DNAJC12, EAF2, EAPP,
EDNRB, EIF1AY, EIF3G, ELANE, FABP1, FCGBP, FGB, FKBP11, FOXO4, FRAT2, FRZB, GABARAPL2, GBA3, GGCT, GMFG, GPA33, GPM6B, GPR171, GRAMD1C, GRIA2, GSDMB, GUCA2A, HAL, HAT1, HELLS,
HERC5, HLA-DQA1, HLA-DRA, HLA-DRB1, HMGN5, HNRNPL, HOXC6, HPGD, HSD17B2, HSPA1A, IFI35, IFI44L, IFI6, IFIH1, IFIT1, IFIT2, IFNAR2, IL17RB, INSM1, IRS2, ISG15, ITM2C, JADE2, JCHAIN, JMJD1C,
KAT2A, KCNN2, KDM5D, KLK5, KLRB1, KLRK1, KRT2, KRT20, KRT23, KRT81, L1TD1, LGALS4, LONP2, LPIN2, LPL, LRRN3, LSM5, LTB, LYZ, MAFB, MAMLD1, MBOAT7, MCTP1, MFAP3L, MRPS16,
MT1E, MT1F, MT1G, MT1H, MT1X, MUC2, MX2, NAT1, NELL2, NFAT5, NFATC3, NKG7, NOTCH1, NPTX2, NR5A2, NSG1, NTS, NUTF2, OAS1, OAS3, OPHN1, PBLD, PCK1, PCSK1, PDCD4,
PDE4D, PFKL, PHLPP2, PIK3C2B, PIM2, PIP, PLCB1, PLEK, PLP1, PLPPR4, PNRC1, POLG2, PON2, POU2AF1, PROM1, PRR15L, PSMB10, PSMB9, PTCH1, PTGER2, PYCARD, RAB13, RBM22, RBM8A, RCN1,
REG1A, REG3A, RELB, REX1BD, RIPOR2, RNF128, RPS4Y1, RPS6KA5, RUNX3, SALL2, SAMSN1, SCD5, SCGB1D2, SCGB2A2, SCO2, SCUBE2, SERPINA1, SERPINF1, SESN1, SETD6, SEZ6L2, SI, SIRT1, SKAP1, SLC1A1,
SLC25A14, SLC26A2, SLC26A3, SLC30A1, SLC6A8, SLC75A1, SP110, SPINK1, SPINK4, SPOCK2, SPON1, SRC, SST, STK10, STK32B, STUB1, SUV39H1, SYBU, TAPBP, TARP, TCTN2, TFF3, TGFBR3, TMEM100, TMEM158,
TMT1A, TOB1, TOX3, TRAPPC3, TRIM9, TXNIP, UGT2B15, UGT2B28, XAF1, XYLT1, ZBTB20, ZC3HAV1, ZCCHC10, ZG16, ZNF107, ZNF423

Set: Paricalcitol
